# icSARS CoV_72Hour_None_GSE37827

Organism: Homo sapiens
Source: Harmonizome dataset GEO Signatures of Differentially Expressed Genes for Viral Infections
Set type: virus perturbation
Association: gene-virus associations by differential expression of gene following viral infection
Measurement: gene expression by microarray

Increased expression (300):
TRIM38, RUBCN, BMP2, ZEB1, ACSBG1, SSTR2, CRY2, HDAC9, LOC100289058, RBMS3, AR, IFNB1, ZNF292, KPNA4, CSNK1G2, PRB1, LOC100130476, HLA-DQA1, PTGS1, PTP4A1, TENT5C, PPP4R4, PLEKHA7, IFIT3, MAPK8IP1,
SERPINB1, RASSF5, WNT10A, GLRA4, FAP, OR2A7, HSPB8, NCOA7, FUT2, HLA-G, IRAK2, PTPN21, FOSL2, KANSL2, MB21D2, SP140L, PSMA4, POLK, CSAG1, MUC13, IRAG1, SLC25A51, RICTOR, C1S, NMD3,
TNF, KIAA0408, RBBP5, LOC93463, IFITM4P, TNFAIP3, OSR2, SCAF4, NPTX1, STPG4, HLA-F, BATF, RBM27, GOSR1, KCNK1, GTF3C4, EPC1, IGF2BP2, TDG, RASGRF2, PARP14, OSMR, TAP1, NOLC1, GNA13,
CHD8, CEBPZ, KAT6A, RAET1K, XRN1, WNT5A, FOXO1, ZNF79, DNAJB4, NPFFR2, LOC100130924, OTUD4, POMZP3, ISG20, OAS2, RBM38, MRPL12, LOC643201, HLA-DPA1, ZBTB35, SFPQ, CCN4, C3orf52, ZBP1, TRIP6,
MCPH1, CXorf38, UGCG, TMEM26, PNPT1, BRAP, ACTN2, PAK1IP1, FZD5, GC, KCTD4, KCNV1, MYO1B, PPTC7, METTL13, OSTM1, TRIM22, CTSS, CFB, SOCS1, ADAR, THEMIS2, GFOD1, HLA-DOA, RYR2,
SAMD9, ANKRD30BP2, APOH, IFITM2, HLA-J, GPATCH2, CREBBP, PSME2, IFIT2, WAC, TJP1, OTOL1, CARINH, PRDM1, ETS2, ARID5B, TRIB1, PCGF5, NCK1, HERC5, OASL, TRIML2, CPLANE2, TTL, ETS1,
KBTBD8, TRIM14, SPATA2, NEK4, USP25, SIM2, IL1A, CXCL10, SP110, MAP2K1, MYD88, VHLL, CDKN2AIP, TRIM56, TADA2A, ZSCAN20, ANXA3, WDR5, NRG1, TRMT44, ABL2, CNKSR3, C6orf58, FBXW11, TMEM158,
KAZN, RAB30, MSL2, ANAPC7, IRF9, PMAIP1, MAP3K19, REV1, SUSD1, GPRC5A, CDKL1, NLRC5, ANO3, SAA2, PHLDB2, PHF11, RGS20, TOR1B, RIPK1, HSPB9, DIP2B, ATAD2B, DAPP1, DRD4, IFI35,
MX2, RYBP, RASGRP3, ZNFX1, SEPSECS, FAM89A, FBXO7, NR4A3, NRF1, KIAA0040, RALGAPA1, WNT7B, EGR3, SERTAD2, DLX2, SERPINA10, GBX2, SLC15A4, LIMD2, ANGPT2, MAB21L4, SMPD3, FOSL1, MARCHF7, KCNC1,
FGF19, NR3C1, TRANK1, KRTAP1-1, PDLIM2, H2BW4P, SVOP, BTBD10, HRH1, ELF4, LINC00612, PRPF4, TAF7, THBS1, ZFX, CDCP1, ZBTB20, LOC100128840, DDX24, F3, CEP85L, PALS1, FA2H, PIEZO2, HLA-C,
PIGL, ALDH1A3, REPS1, EMP1, GPR65, IL1RN, ZNF507, INHBB, PISD, TAAR6, VEGFC, TSR1, SHC4, ADRB2, SP100, MMP13, ZC3HAV1, CX3CL1, ODC1, NRP2, MBD1, PDE4B, EPS8, PTBP2, NOCT,
SLC16A14, SLC31A2, HDX, TNS3, SAMHD1, VCX, TBX21, BTN3A2, DISC1, IFIH1, SHISA5, NEFH, TICAM1, ZNF8, PHLPP1, DCUN1D3, RIPK2, IL11, ETV7, ZCCHC10, HERC6, AKAP8, ACOT9, HSPA6, DAB2IP

Decreased expression (300):
ACYP2, FAAP20, TNNT2, LRRTM3, BKGD, ARHGEF25, SHISA6, LOC493754, ATP1A4, WHAMMP3, CA12, NME5, SUSD6, ABLIM2, GGT1, SEC11A, NTN5, DCHS1, CUL5, REEP5, RETREG1, RCBTB1, ALDH5A1, PRX, MBOAT2,
TRIQK, FAM117B, ANGPTL6, SH3YL1, DOC2A, ZCWPW1, TTC19, QPCT, UHMK1, IL1RAP, C6orf52, TPD52L1, CCNG2, ARB2A, TACC2, SH3PXD2A, SRSF8, MGC27345, LPGAT1, LINC01963, AGA, CRYBG3, TOMM20, MTCL2, ANG,
CISD2, GID8, OCRL, NEFL, HNRNPA1, PIGN, ACTR3B, LIX1L, IMPACT, H6PD, CYP27A1, CCDC110, CTBS, GNG7, ZDHHC8BP, ATRAID, ZNF24, UPF3A, SPACA9, IFT80, MMS19, GLS, SPATA20, MCF2L, MYO1D,
BTBD1, SATB2, EID1, CMTM6, TMEM178B, CAMTA1, TRAT1, ABI3BP, SERPINB6, PTPN7, LYRM7, ZNF189, TPMT, ACP3, FUT8-AS1, SERPINA12, PPOX, UPP2, ZNF169, DKFZp434L192, SERINC5, OR5AK2, RIBC1, SORL1, PPIL6,
SRCIN1, SLC14A1, ENGASE, AGBL5, ZNF577, TIGD1, CELF6, ZNF251, VASP, RNASE4, DDX43, NDRG1, VPS26B, NORAD, RAB26, ACOX1, MTA3, CNMD, FLVCR1, PKP1, SMPDL3A, RPL23A, WBP1L, CCDC40, CEP104,
GGT2P, PIR, PVRIG, WT1-AS, KCNMA1, LINC00479, RPL23AP82, TNNT3, GALNT10, HGD, EIF1, HEPH, RGS11, MAGI2, SERGEF, ACSS1, TMEM135, COPG2, METTL9, ZNF471, ODAD4, INPP5A, DNAJC28, CNTD1, NT5DC1,
IGBP1, CPE, LOC730098, KIF5C, RPS27A, PBX1, ARSK, SCAMP1, PNPLA4, SPATA6L, GDF9, RIMOC1, FDFT1, RASGEF1A, PIK3C2B, CFAP70, NPY1R, GSDME, CCDC6, TMX3, LINC00269, PKIG, AQP1, BTF3P11, MAGEB1,
VAMP4, WNK4, ARHGAP4, LRRC46, CFAP96, TRIB2, HLCS, CD109, MIMS2, TMEM230, ST6GAL1, LOC100131938, PIGV, DNAAF4, TWF1, SVBP, ZNG1B, MYBPH, SDHC, AMT, CATSPERQ, RPL14, VGLL3, SPAST, DDB1,
CAPS, NFATC1, KLHDC2, EGFL8, CDH17, CCL25, CSTA, TFPI, ATP6AP2, METTL21C, CAMKMT, LOC100288860, PTPN11, PAH, CRYZ, CD8A, LOC100507277, DPY19L4, C3P1, SCRN3, POLR2J3, LINC02716, LOC100289230, XPR1, UBA52,
SSPN, MUM1, GLG1, CD79B, FAM24A, ACAD8, SLC3A1, UNC5D, LRRC19, ACVR2B, PCNP, LOC100049716, RPRD1A, MTMR9LP, DNAAF6, HNRNPA1L2, LSS, PHETA1, ENTPD5, ADCY10P1, PLLP, DPYSL2, PSMD4, CFP, NXN,
CERK, MTSS1, LINC02249, WDFY3-AS2, GNPAT, SLC25A27, SCPEP1, ERVK13-1, MAPT, RNF7, CRIP1, UNC5CL, DEMA1, COP1, BBS7, INHA, TINAG, SLC37A3, TSGA10, KLHDC1, WDR17, PTGR3, PLK5, CFAP300, VPS37D,
MED23, RABL2A, KREMEN1, RMP64, DMRT3, PSMD10, LRRC14, WDR72, MFF, NBEA, APMAP, ARL6IP5, LRRC27, PPP1R35, SKIC3, RPS17, VIPR2, NRG3, IDNK, TBL1XR1, HCN1, WAPL, DOCK11, PACRGL, CHMP3

Study: GSE37827
Link: http://www.ncbi.nlm.nih.gov/geo/query/acc.cgi?acc=GSE37827
